# BRD-K20846358

Organism: Homo sapiens
Source: Harmonizome dataset LINCS L1000 CMAP Chemical Perturbation Consensus Signatures
Set type: small molecule perturbation
Association: gene-small molecule associations by differential expression of gene following small molecule perturbation
Measurement: gene expression by L1000 assay

Increased expression (333):
HCRTR1, CHML, USP32, HHLA2, SMG7, CDC14A, DRD4, CBLL1, ZNF550, USP6NL, EXOSC1, HNRNPA3P1, FGF22, MTM1, LARS1, DRD3, QPCTL, MYH15, STAT1, BRD7P3, MYCT1, SAP30L, PSIP1, ACE2, GPR25,
FBXW11, TSPAN2, NR5A1, DPP4, EPRS1, OR2J2, ZNF711, SUV39H2, SOX3, SCN7A, PPP4R2, CUL3, CEP85, LRRC2, CYP19A1, MIEF1, GRIK4, VCL, CRYBG3, AREL1, USP53, PRKCQ, NYX, HSD3B1, NPR3,
PRDM14, TAS2R9, SRGAP3, TRAF3IP3, MAFK, MINDY3, GIPC2, RORB, NR5A2, GNRH1, ZNF234, SYNCRIP, AP4E1, PALMD, SLC12A1, THAP9, GUCA1A, RYR3, PTPN21, EIF5B, RAB9BP1, ACTN3, SMIM7, SMC1A, RBBP6,
ZNF471, CCDC47, FBXW2, PDPK1, APC, DGCR5, FUBP3, OR2B2, OTUD4, RIC8B, SECISBP2, OR2J3, PARM1, PAIP1, HSPA12A, SCAI, CABP5, SEC31A, KCNMB2, RAPGEF5, PRKN, ZBTB33, ANKRD1, DENND2A, SLC25A37,
HIC1, SLC15A1, GPR88, SLC47A1, ZBTB7A, USP7, SCN11A, TEK, KCNK7, SPRY4, NAT8B, MC4R, TXK, PPM1A, DENND5B, CMKLR2, CLIC5, AJAP1, CHST7, KLHDC8A, ARR3, MBD1, DHX15, IL17B, ZNF749,
CYSLTR1, CDX2, GATA6, KLHL4, TRIM37, FETUB, TMEM158, LPAR4, TUBAL3, EFNB2, ITPRID2, ATG2B, PIGG, SLC66A3, TSLIG3A, IL18R1, HEXA-AS1, THOC2, DEPDC1B, NDUFAF7, DTX3, BAG5, GPR157, ALLC, CLC,
CHP2, OR2F2, ACSS3, PAWR, SLC17A1, ICAM4, VPS53, SMC5, CDH15, GYPE, LRAT, SLC26A3, TRPC5, ACKR2, ABCG2, VSX1, YTHDF1, SEMA3G, CEP162, ZMIZ1, FOXJ3, ZC3H14, SNX24, LETM1, DUSP7,
PCYT1B, CDHR2, SYNE2, CHRNE, METRN, MSLN, MEX3C, SEPTIN2, MBTD1, ZNF157, SULT1E1, KCNK12, CHRNA1, HNF4G, INTS13, ADGB, BPESC1, BCAS3, EMD, AGBL3, NARS1, ZBTB7C, PPM1D, GPR32, NXPE3,
ERVMER34-1, GRN, RCAN3, CDC42EP2, CLDN14, ANKRD40CL, F2RL3, GLP2R, CHD1, OLFML2A, SLC5A12, MROH7, SNX29, OR2W1, SNX29P2, POLR3G, PRG2, GLRX5, ALPI, CDH2, C9orf40, KCNJ14, ARSA, SPICE1, UGT2A3,
AASS, LARGE1, R3HCC1L, PCDHGC3, OLAH, HEPH, FBXO24, RXRG, LPIN1, GCM2, TEX14, PRRC2C, CCNJL, MAGEC3, MS4A2, FBXW10B, GDNF, GRSF1, ICE1, BTC, KLK1, NHERF2, PPBPP2, ZZEF1, USP48,
PPM1B, RCVRN, STX2, STMN3, SLC35F2, H2AZ1, GSTA3, AGRN, RHD, GPR176, BMP6, TAS2R16, ZSCAN2, FOXE3, NECTIN3, ADAR, ELF2, XCR1, CDKN2A, IARS2, TRPC6, HELLS, MIA2, OCM2, CDK17,
FASTKD5, GYPA, WAPL, GNE, DDAH1, HOXD12, AKT3, SLC13A1, CCDC88C, DRD2, SLC25A31, DOT1L, DNAH9, SCN2B, BRSK2, MYH8, BRAP, IL33R, NKX2-1, HNRNPAB, PGM3, NPVF, SKIC3, TRPC4, MAP4K4,
SLC28A2, MGAT4C, TSPAN3, SULT1A2, TLE6, PTP4A2, RDH14, DGKE, MTMR12, MVB12B, GNLY, ABCB9, INKA2, NPY2R, MEF2A, LRRC19, SLC6A4, KDR, BTNL3, FZD8, EML1, KLHL20, LY6G6C, SLC75A1, ZFAND5,
ASMT, OVGP1, ZNF674, BUB3, SCO2, UTP3, RNASE3, ZNF81

Decreased expression (245):
NIT1, FKBP4, PARL, KIF5C, MYOM1, ARHGAP24, EIF2B5, GNAO1, RAB6B, TINF2, TMEM248, TBCB, NIPSNAP1, FUZ, RSRC1, ATP6V1F, AP1G2, GABRA1, CIAO2B, TAGLN3, PSCA, AIP, MAGEL2, HNMT, MYOC,
RASL12, PTPN7, MIS18A, TNFRSF9, GPR18, CD83, KRT15, DGKG, GABRB1, VSNL1, SLC12A5, IFT52, JMJD7, RPA2, HPX, ZDHHC13, HS3ST1, KMO, POLR2H, FGGY, SLC37A1, INA, EVI2A, RAB27A, PAFAH1B3,
COX7A1, DRC4, CARTPT, CLEC10A, ASH2L, PLPPR1, GMIP, TSPAN1, ZNF467, GPSM3, POLDIP2, SMARCD3, CRYL1, ATAT1, OMG, GMPR2, KAT5, ZNF76, BEX4, RNF141, CCNO, IFNGR2, MUC5AC, DZANK1, CHCHD2,
AARSD1, IFT46, UTY, EXOSC7, MYO15A, ADH7, FBXL2, ATPAF2, CTLA4, COG4, ARHGEF17, PATZ1, IFI16, CYP2E1, B4GAT1, GPNMB, SLC16A6, ACTR1B, CCS, VAPB, IL1RN, CLUHP3, SNAP91, MSRB2, VAMP4,
CNN1, SLC1A2, LRRC61, CD52, SCMH1, WFDC1, AAK1, COA3, TP63, LOX, CACNB4, EFNA3, DCTPP1, GFUS, GBP2, MUC6, SPP1, ZKSCAN7, SHANK2, PPP1CA, CST8, LSM6, SFMBT1, PLA1A, CSK,
PFDN5, B2M, PJA1, CAPN1, CCR7, ATP2B2, PSMB3, PITX1, DOK2, ZNF432, PLA2G2A, IL10RB, LIN7B, PPP1R3C, ARHGEF10L, PSMD13, CKMT2, PRKY, BCL2L2, CGREF1, EPHA1, P2RY10, F3, TMEM50B, DAXX,
SNTA1, COQ3, PCID2, FUT2, EEF1A1, PRCP, NAXD, CLCA2, APOBEC3G, CAMK2G, TCL1B, STMN4, CCL19, ITIH3, CD82, MID1IP1, DIXDC1, SYNDIG1, TMT1A, PSMB5, ELP4, DGLUCY, CEP131, RYK, SCD5,
VAV1, RRM1, APBB1IP, GPX1, MRAS, ZNF274, PRKCD, C3AR1, ETHE1, SV2A, NDUFB5, DYRK4, ATP12A, MYO5A, NUPR1, CCDC92, STK39, SIRPG, RRAGB, FGD1, PHF8, CDK5R1, ZNF552, PEF1, DDX3Y,
MDFI, PLEKHO1, TBC1D9, HRK, CDK14, CYFIP2, RARB, STYXL1, TRIM31, MAGEH1, MAPK9, RGCC, CACNA2D2, SLC4A7, HLA-DMB, C3, RARRES2, ADAM28, ZNF821, CPSF4, IFNB1, BCL7B, CCT6A, F5, TNF,
ARFIP2, SPRR2B, PDHB, BECN1, ZNF195, CLNS1A, PNLIPRP1, GPRIN2, GSTP1, ATP4A, PTAFR, TCEAL2, USP14, NDRG2, GPATCH1, TNFSF14, SRPRB, ZBTB48, WBP1L, ASCC1
